Silenced gene: ZNF778
Species: Homo sapiens
Database: CM4AI KOLF21J CRISPRi Gene Perturbation Atlas, Harmonizome

Up-regulated genes (226):
SAMTOR, RNF113B, SLITRK1, PRTN3, WFDC6, ASB11, HIGD2B, ASB16, NCBP2L, POU4F3, ZNF503, ZAP70, ANKRD2, SLCO2B1, CD177, CACNB3, CFAP276, SRD5A2, SQOR, CFP, TNNI1, CATSPERZ, TOGARAM1, PRPF18, SERPINI1,
PMP2, ZNF217, HAS1, CIROZ, PCDHA4, PRR23A, TXNDC9, ROPN1L, CAMSAP3, CLUL1, UXT, TEX48, CCDC38, RNF167, SCGB3A1, TMEM236, TLR6, ETV5, BIRC3, FGR, NELL2, SPINK13, ADAM18, JMJD8, ZBTB14,
SAA2, BATF, FAM180B, WNT3, MSMB, APBB1IP, CCNL1, PLIN1, CBLN3, CATSPER2, GRXCR1, PAGE4, ANKRD63, APOC2, GALNTL5, TREML1, LMNTD1, F13B, DEFB106B, SERPINC1, TFAP2A, AMPD1, RNF183, NEUROD2, PTTG2,
CDKN1A, PRR15L, TENT5D, MAP3K19, AKR1D1, FURIN, CPO, SLC37A3, ATN1, VARS2, ACY3, STMND1, TAPT1, SFMBT1, C3orf80, CRHBP, TMEM71, PRR18, NLRP9, FOSL2, GUCY2D, OSBPL3, MYO1C, FAM81B, KANK4,
WFDC9, SBK3, RECQL5, PALS1, ARFGAP2, IGSF9, PRICKLE4, OR56A4, PRUNE2, TBPL2, TRIM60, TMOD4, OR13G1, SPDYE9, SCAMP2, TNFSF18, H2AC1, PIWIL3, PTH1R, WT1, LRRC43, CTSF, DUOXA1, DUSP10, PDF,
MYOZ2, TSSK1B, TRMT1L, AMER2, ZC4H2, LYZL1, MOBP, ADGRB1, ZNF711, SFXN1, TSPAN32, FOXE1, FSCN2, CLCC1, FGF7, OR52N5, MARCOL, HTR3B, DND1, MYH7, CFI, SLC46A3, IFITM10, ATP6V1G3, ABCD2,
MAP1LC3B2, PEX7, NT5DC4, SPHK1, DSCC1, XYLT1, PCDHA2, MYMK, KLRF1, COX4I2, PDCD1, BARX2, CD300LG, ITGB2, CEP295NL, TMPPE, ACSL5, S100A12, CETP, KLHL27, LMNB2, CLDN9, CLEC20A, RAB5A, PDC,
CXCL13, PCDHGC5, RAB44, SPANXB1, ARL6IP6, CRIP1, MST1, AGAP2, IPMK, MIP, CCR3, COL22A1, APOL1, STMN4, DMGDH, KCNC2, SIX2, IP6K2, TMEM88, ALPG, RABEP1, TRIM55, UNKL, TSEN54, ACER1,
KRT17, TMPRSS3, HGSNAT, OR52H1, PTGDR2, PRSS55, VCAM1, MYH15, SPATA31G1, ERLN, FGF20, HPD, SIGLEC7, SMARCA5, CTXND2, STARD6, ZNF345, FABP12, PROCA1, MAMLD1, RMC1, ODAPH, TM7SF2, GJB4, FNDC8,
SHBG
